Gene set: Genes Enriched In Microglia Vs Macrophages PMID24162652
Species: Homo sapiens
Database: Enrichr library HDSigDB Human 2021
Study: PMID:24162652
Set type: gene signatures collected for Huntington's disease research
Resource: https://www.hdinhd.org/

Genes (24):
- CRYBB1 (crystallin beta B1)
- RNASE4 (ribonuclease A family member 4)
- FOS (Fos proto-oncogene, AP-1 transcription factor subunit)
- SIGLEC6 (sialic acid binding Ig like lectin 6)
- TREM2 (triggering receptor expressed on myeloid cells 2)
- TGFBR1 (transforming growth factor beta receptor 1)
- ADGRG1 (adhesion G protein-coupled receptor G1)
- CAMP (cathelicidin antimicrobial peptide)
- P2RY13 (purinergic receptor P2Y13)
- CD33 (CD33 molecule)
- OLFML3 (olfactomedin like 3)
- SLCO2B1 (solute carrier organic anion transporter family member 2B1)
- S100A9 (S100 calcium binding protein A9)
- GPR34 (G protein-coupled receptor 34)
- CX3CR1 (C-X3-C motif chemokine receptor 1)
- P2RY12 (purinergic receptor P2Y12)
- ITGB5 (integrin subunit beta 5)
- HEXB (hexosaminidase subunit beta)
- SYNGR1 (synaptogyrin 1)
- HPGD (15-hydroxyprostaglandin dehydrogenase)
- S100A8 (S100 calcium binding protein A8)
- TMEM119 (transmembrane protein 119)
- FCRL2 (Fc receptor like 2)
- SLC2A5 (solute carrier family 2 member 5)
